BRD-K03449891_foretinib_MDAMB231_24_h_3.33_um
Homo sapiens, Harmonizome dataset LINCS L1000 CMAP Signatures of Differentially Expressed Genes for Small Molecules

Set type: small molecule perturbation
Association: gene-small molecule associations by differential expression of gene following small molecule perturbation
Measurement: gene expression by L1000 assay

Increased expression (44):
- NPIPB3 (nuclear pore complex interacting protein family member B3)
- KDELR3 (KDEL endoplasmic reticulum protein retention receptor 3)
- SC5D (sterol-C5-desaturase)
- FAM117A (family with sequence similarity 117 member A)
- CFB (complement factor B)
- FN1 (fibronectin 1)
- HMGCS1 (3-hydroxy-3-methylglutaryl-CoA synthase 1)
- ZNF91 (zinc finger protein 91)
- CDH1 (cadherin 1)
- ACP5 (acid phosphatase 5, tartrate resistant)
- TPP1 (tripeptidyl peptidase 1)
- SLC67A1 (solute carrier family 67 member 1)
- SCNN1A (sodium channel epithelial 1 subunit alpha)
- SULT1A2 (sulfotransferase family 1A member 2)
- DEPTOR (DEP domain containing MTOR interacting protein)
- VAT1 (vesicle amine transport 1)
- SST (somatostatin)
- QPRT (quinolinate phosphoribosyltransferase)
- PEG10 (paternally expressed 10)
- EZR (ezrin)
- PBXIP1 (PBX homeobox interacting protein 1)
- CLIC5 (CLIC family member 5)
- LPIN1 (lipin 1)
- FTH1 (ferritin heavy chain 1)
- DHCR7 (7-dehydrocholesterol reductase)
- GRN (granulin precursor)
- COLEC12 (collectin subfamily member 12)
- YPEL5 (yippee like 5)
- INSIG1 (insulin induced gene 1)
- KRT8 (keratin 8)
- SGCE (sarcoglycan epsilon)
- F11R (F11 receptor)
- GPNMB (glycoprotein nmb)
- SQLE (squalene epoxidase)
- RPS4Y1 (ribosomal protein S4 Y-linked 1)
- TSC22D3 (TSC22 domain family member 3)
- CDIPT (CDP-diacylglycerol--inositol 3-phosphatidyltransferase)
- LDOC1 (LDOC1 regulator of NFKB signaling)
- GPRC5B (G protein-coupled receptor class C group 5 member B)
- HMGCR (3-hydroxy-3-methylglutaryl-CoA reductase)
- DSG2 (desmoglein 2)
- IDI1 (isopentenyl-diphosphate delta isomerase 1)
- MSMO1 (methylsterol monooxygenase 1)
- AQP1 (aquaporin 1 (Colton blood group))

Decreased expression (19):
DNAJC9, ZWINT, TESC, RRM2, RBP1, GEM, CALM1, NAV3, GRIA2, FEN1, CTPS1, FOSL1, F3, CXCL13, UBE2C, S100A8, 1060P11.3, DKK1, NUP85
